Organism: Homo sapiens
Source: Harmonizome dataset CMAP Signatures of Differentially Expressed Genes for Small Molecules
Set type: small molecule perturbation
Association: gene-small molecule associations by differential expression of gene following small molecule perturbation
Measurement: gene expression by microarray

Increased expression (100):
ELOVL2, SLC7A11, IDS, PARP3, RGS10, FLJ42627, LIMK2, GNG3, COL6A1, THOC5, DUSP4, PKNOX2, RO60, CTRL, KCND3, CRTC1, PLXNC1, OVGP1, WSB1, ONECUT2, ZNF606, TSPAN9, EPAS1, IFT27, MIR622,
ALDH2, TRIM2, PPP4R4, MNMIP1, OR7A17, BDKRB2, CCNJL, ELAVL3, PARD3, DDIT3, MAP2K7, CHAC1, NUPR1, PLA2G2E, GPR3, PLEKHS1, RASAL2, GNA15, PPP2R1B, RAB6A, TAP1, ADAM29, SHFL, TFEB, AMPD3,
GJA8, ITGA3, ADAM5, DMPK, INHBE, NPAS3, AKT3, SYP, ZBED4, GABRD, RNF125, FAM13A, HFE, ZNF771, PIK3IP1, ATF3, DDIT4, WNT6, HLCS, SCN1B, MAPK7, SMIM14, S100A3, SETD1B, LRCH4,
NTRK2, HSD3B2, NCAPH2, EFR3B, GRB10, SCAPER, ASIC1, LOC157562, GPR135, TMPRSS4, GREB1L, PTCRA, TBX5, GRM7, MALL, SLC17A7, ARHGAP24, UBR2, MOB3B, LAMP1, KIT, ICA1, ERAP1, MAFF, PKD1L1-AS1

Decreased expression (99):
ARMCX2, C1orf21, CA4, CCRL2, CENPO, CHST8, CLSPN, CNGB3, DFFB, DLEU2, DOC2A, DUSP2, F2R, F3, FAM30A, FSTL3, GADD45G, GAMT, GNE, GPR143, GPR27, GRAMD1C, GRTP1, H2AC13, HAMP,
HOXC8, HPN, JMJD4, KCTD17, KITLG, KLHL25, KLK5, LHX2, LHX6, LIG4, LINC03124, MAB21L4, MAP3K8, MED9, MUM1, MYLK, NHERF2, NNAT, NOL12, NOS1AP, NPIPB15, NPTX1, ONECUT1, OTUB2, P2RY1,
PCDHB8, PCDHGB5, PDE12, PDPR, PGR, PIM2, PLD2, PMCH, POMT2, PTPN14, QPCTL, RAI2, RCAN3, RCBTB2, REM1, RFNG, RLN2, RPA4, RPL23AP32, RPS6KA4, RRAGB, S100A2, SAMD9, SAYSD1, SCGB2A2,
SELL, SERGEF, SGK1, SLC34A2, SLC47A1, SPINK1, STEAP1, SULT1B1, SYCP2, TBX3, TENT5C, TMEM38B, TNRC6B, TNS2, TRAF6, UBTD1, USB1, VASH2, VEZT, ZBTB44, ZNF10, ZNF253, ZNF480, ZNF506

Gene list: benzamil-4760
